Anethole trithione_HCT15
Homo sapiens, Harmonizome dataset Tahoe Therapeutics Tahoe 100M Perturbation Atlas

Anethole trithione perturbation in HCT15 cell line (Tahoe Therapeutics)

Set type: drug perturbation
Association: gene-drug perturbation associations by differential expression of gene following drug perturbation
Measurement: gene expression by RNA-seq

Increased expression (100):
- GBE1 (1,4-alpha-glucan branching enzyme 1)
- EIF4G2 (eukaryotic translation initiation factor 4 gamma 2)
- PLEC (plectin)
- KRT8 (keratin 8)
- EEF1A1 (eukaryotic translation elongation factor 1 alpha 1)
- P4HB (prolyl 4-hydroxylase subunit beta)
- MYH9 (myosin heavy chain 9)
- EEF2 (eukaryotic translation elongation factor 2)
- APLP2 (amyloid beta precursor like protein 2)
- RPL3 (ribosomal protein L3)
- SPTAN1 (spectrin alpha, non-erythrocytic 1)
- HYOU1 (hypoxia up-regulated 1)
- AGAP1 (ArfGAP with GTPase domain, ankyrin repeat and PH domain 1)
- TJP1 (tight junction protein 1)
- HSPA8 (heat shock protein family A (Hsp70) member 8)
- ZSWIM6 (zinc finger SWIM-type containing 6)
- PABPC1 (poly(A) binding protein cytoplasmic 1)
- HIVEP2 (HIVEP zinc finger 2)
- HSP90B1 (heat shock protein 90 beta family member 1)
- ITGA2 (integrin subunit alpha 2)
- FLNA (filamin A)
- HELZ (helicase with zinc finger)
- DIAPH1 (diaphanous related formin 1)
- CTBP2 (C-terminal binding protein 2)
- PCBP2 (poly(rC) binding protein 2)
- TENM3 (teneurin transmembrane protein 3)
- IMMP2L (inner mitochondrial membrane peptidase subunit 2)
- GAPDH (glyceraldehyde-3-phosphate dehydrogenase)
- GSE1 (Gse1 coiled-coil protein)
- SEPTIN9 (septin 9)
- PDIA4 (protein disulfide isomerase family A member 4)
- EIF4G1 (eukaryotic translation initiation factor 4 gamma 1)
- PRELID2 (PRELI domain containing 2)
- SEPTIN2 (septin 2)
- KDM4B (lysine demethylase 4B)
- PCDH7 (protocadherin 7)
- KLC1 (kinesin light chain 1)
- HDLBP (high density lipoprotein binding protein)
- WWOX (WW domain containing oxidoreductase)
- KRT18 (keratin 18)
- PDIA3 (protein disulfide isomerase family A member 3)
- CRIM1 (cysteine rich transmembrane BMP regulator 1)
- PUM1 (pumilio RNA binding family member 1)
- LOC112694756 (uncharaterized LOC112694756)
- EXOC6B (exocyst complex component 6B)
- CEMIP2 (cell migration inducing hyaluronidase 2)
- H1-4 (H1.4 linker histone, cluster member)
- NCOR2 (nuclear receptor corepressor 2)
- DNAJC3 (DnaJ heat shock protein family (Hsp40) member C3)
- WWC1 (WW and C2 domain containing 1)
- TXNRD1 (thioredoxin reductase 1)
- LCOR (ligand dependent nuclear receptor corepressor)
- INTS6 (integrator complex subunit 6)
- PICALM (phosphatidylinositol binding clathrin assembly protein)
- GOLGA4 (golgin A4)
- EPHA2 (EPH receptor A2)
- NEDD4L (NEDD4 like E3 ubiquitin protein ligase)
- MPRIP (myosin phosphatase Rho interacting protein)
- AFDN (afadin, adherens junction formation factor)
- DDX39B (DExD-box helicase 39B)
- C6orf132 (chromosome 6 open reading frame 132)
- ATXN1 (ataxin 1)
- ECPAS (Ecm29 proteasome adaptor and scaffold)
- MACROD2 (mono-ADP ribosylhydrolase 2)
- CNOT1 (CCR4-NOT transcription complex subunit 1)
- PCNX2 (pecanex 2)
- SGMS2 (sphingomyelin synthase 2)
- BCKDHB (branched chain keto acid dehydrogenase E1 subunit beta)
- RABGAP1L (RAB GTPase activating protein 1 like)
- SMG1 (SMG1 nonsense mediated mRNA decay associated PI3K related kinase)
- RCOR1 (REST corepressor 1)
- PRPF8 (pre-mRNA processing factor 8)
- KDM4C (lysine demethylase 4C)
- RUNX1 (RUNX family transcription factor 1)
- PRKAR1A (protein kinase cAMP-dependent type I regulatory subunit alpha)
- PPP1CB (protein phosphatase 1 catalytic subunit beta)
- MAP2K1 (mitogen-activated protein kinase kinase 1)
- TRAM1 (translocation associated membrane protein 1)
- MED13L (mediator complex subunit 13L)
- ZNF638 (zinc finger protein 638)
- MYO9B (myosin IXB)
- ATXN7 (ataxin 7)
- UTRN (utrophin)
- ZC3H12B (zinc finger CCCH-type containing 12B)
- WWC2 (WW and C2 domain containing 2)
- POTEF (POTE ankyrin domain family member F)
- CDC73 (cell division cycle 73)
- HOMER1 (homer scaffold protein 1)
- FAF1 (Fas associated factor 1)
- YAP1 (Yes1 associated transcriptional regulator)
- SMAD3 (SMAD family member 3)
- OGT (O-linked N-acetylglucosamine (GlcNAc) transferase)
- SNRNP70 (small nuclear ribonucleoprotein U1 subunit 70)
- PDXDC1 (pyridoxal dependent decarboxylase domain containing 1)
- SLC7A1 (solute carrier family 7 member 1)
- PNN (pinin, desmosome associated protein)
- DST (dystonin)
- MYCBP2 (MYC binding protein 2)
- MIDN (midnolin)
- NBAS (NBAS subunit of NRZ tethering complex)

Decreased expression (100):
PTMA, NDRG1, TPT1, ERRFI1, RPL35A, TPM4, RAD51B, PGK1, RPS6, RPS8, PKM, MYOF, HSP90AA1, VCL, RPS24, MKI67, RPL34, RPLP1, FDPS, ASPH, TMSB10, ANKHD1, ARL6IP1, ENO1, KPNB1,
RAD21, CANX, HSPA5, SLC25A36, NFAT5, HMGB2, ANK3, TOP2A, SLC25A37, WSB1, RPL38, HSPD1, RPLP2, CDC42BPA, GNAS, MYO9A, RPS27A, RPS13, LOC102724023, RPL11, RPS3, RPL26, RPS25, RPS29, PNISR,
SCD, DLG1, ERC1, RPL37A, GCC2, RAD50, BIRC6, MKLN1, AP3B1, RPL36A, SERINC5, NPEPPS, ERO1A, EIF2S2, VDAC1, RNF43, TAX1BP1, LMAN1, ATRX, RPL27A, SMARCC1, KDM3A, PAN3, SLC38A1, SBNO1,
RPL31, RPS14, TUBB4B, RPL13A, TAS2R14, PHF3, BPTF, EHBP1, WASF2, MBD5, SMC4, LCORL, CNOT2, EPCAM, HMGB1, ATM, LDHB, ARHGAP5, S100A6, THRAP3, DIAPH3, PKP2, NFIA, WDR45B, PATJ
